# pentetrazol-1408

Organism: Homo sapiens
Source: Harmonizome dataset CMAP Signatures of Differentially Expressed Genes for Small Molecules
Set type: small molecule perturbation
Association: gene-small molecule associations by differential expression of gene following small molecule perturbation
Measurement: gene expression by microarray

Increased expression (98):
CD6, PCOTH, MYL10, B4GALT4, RANBP17, SYT1, RPL38, ALDH6A1, TRAM1, SLC2A5, KDM2A, VDAC3, FLJ11710, TCP10L, ZMIZ2, SYNJ2, RABEP2, PMEL, EEF1D, HBB, RPLP2, GOSR2, ALDH1L1, RHOH, SAP30,
RPL37A, IDH3G, ARVCF, NLK, IER3IP1, CACNA1I, ANKRD12, CD82, OGFR, PLIN2, TCP11L1, PDCD2, BAZ2A, ASF1A, CAMKV, PDGFB, PRRC2C, RPAIN, VPS33A, KLK8, FAM76A, TK2, NDRG2, PBX2, TSFM,
DHX29, HSP90B1, SFTPB, PMCH, NIPSNAP3B, IGHM, LHB, RPS11, APBB2, YY1, ADAM8, EEF1E1, PLEKHG3, GLTP, EFR3B, AIM2, RPL14, AURKA, EPX, NXPH4, PRRG2, EIF5B, PGK1, RANBP1, POLG,
NIPAL2, GPRIN2, RAB2A, FAM149B1, YLPM1, UTP18, TCF3, ATP6V0E1, CCDC7, NCAPH2, DENND2D, TXN, FLNC, YIPF4, AEN, RPL27A, ALDOB, KIF5C, LPAR1, NUCKS1, ARHGEF12, COX5B, ATP2B4

Decreased expression (97):
- RALY (RALY heterogeneous nuclear ribonucleoprotein)
- TMEM115 (transmembrane protein 115)
- GAK (cyclin G associated kinase)
- PRTN3 (proteinase 3)
- CYC1 (cytochrome c1)
- AZU1 (azurocidin 1)
- PTPN6 (protein tyrosine phosphatase non-receptor type 6)
- TNFRSF1B (TNF receptor superfamily member 1B)
- APBB3 (amyloid beta precursor protein binding family B member 3)
- SAC3D1 (SAC3 domain containing 1)
- SLC25A24 (solute carrier family 25 member 24)
- PANK4 (pantothenate kinase 4 (inactive))
- PFN1 (profilin 1)
- MCRS1 (microspherule protein 1)
- PLEKHM2 (pleckstrin homology and RUN domain containing M2)
- ABHD3 (abhydrolase domain containing 3, phospholipase)
- SSNA1 (SS nuclear autoantigen 1)
- GSR (glutathione-disulfide reductase)
- KAT2A (lysine acetyltransferase 2A)
- AP1B1 (adaptor related protein complex 1 subunit beta 1)
- IFITM3 (interferon induced transmembrane protein 3)
- LMAN2L (lectin, mannose binding 2 like)
- TAF12 (TATA-box binding protein associated factor 12)
- SNX17 (sorting nexin 17)
- SLC75A1 (solute carrier family 75 member 1)
- ANTKMT (adenine nucleotide translocase lysine methyltransferase)
- DIXDC1 (DIX domain containing 1)
- VPS39 (VPS39 subunit of HOPS complex)
- GUSBP3 (GUSB pseudogene 3)
- RUNX1-IT1 (RUNX1 intronic transcript 1)
- PWP2 (PWP2 small subunit processome component)
- PRG2 (proteoglycan 2, pro eosinophil major basic protein)
- ATP5F1D (ATP synthase F1 subunit delta)
- LACTB2 (lactamase beta 2)
- TCIRG1 (T cell immune regulator 1, ATPase H+ transporting V0 subunit a3)
- CHST12 (carbohydrate sulfotransferase 12)
- BANF1 (barrier to autointegration nuclear assembly factor 1)
- SH3GL1 (SH3 domain containing GRB2 like 1, endophilin A2)
- XPA (XPA, DNA damage recognition and repair factor)
- SF3B4 (splicing factor 3b subunit 4)
- CLTCL1 (clathrin heavy chain like 1)
- HGS (hepatocyte growth factor-regulated tyrosine kinase substrate)
- NT5DC2 (5'-nucleotidase domain containing 2)
- ATP8B1 (ATPase phospholipid transporting 8B1)
- TINF2 (TERF1 interacting nuclear factor 2)
- RHOG (ras homolog family member G)
- TMEM39B (transmembrane protein 39B)
- FGR (FGR proto-oncogene, Src family tyrosine kinase)
- PRKRIP1 (PRKR interacting protein 1)
- CNPY3 (canopy FGF signaling regulator 3)
- LSP1 (lymphocyte specific protein 1)
- DHX8 (DEAH-box helicase 8)
- AUP1 (AUP1 lipid droplet regulating VLDL assembly factor)
- SLC39A4 (solute carrier family 39 member 4)
- FES (FES proto-oncogene, tyrosine kinase)
- DGKZ (diacylglycerol kinase zeta)
- MINDY1 (MINDY lysine 48 deubiquitinase 1)
- ARFIP2 (ARF interacting protein 2)
- MLST8 (MTOR associated protein MLST8)
- RING1 (ring finger protein 1)
- GTPBP2 (GTP binding protein 2)
- PPP1R14B (protein phosphatase 1 regulatory inhibitor subunit 14B)
- STXBP2 (syntaxin binding protein 2)
- PMM1 (phosphomannomutase 1)
- ZNF140 (zinc finger protein 140)
- CARD9 (caspase recruitment domain family member 9)
- TMEM14B (transmembrane protein 14B)
- PIN1 (peptidylprolyl cis/trans isomerase, NIMA-interacting 1)
- WASF1 (WASP family member 1)
- KLHL21 (kelch like family member 21)
- ATAD3A (ATPase family AAA domain containing 3A)
- NOC2L (NOC2 like nucleolar associated transcriptional repressor)
- NIPSNAP2 (nipsnap homolog 2)
- BCORL1 (BCL6 corepressor like 1)
- PISD (phosphatidylserine decarboxylase)
- E2F8 (E2F transcription factor 8)
- TECR (trans-2,3-enoyl-CoA reductase)
- GFUS (GDP-L-fucose synthase)
- TRIM28 (tripartite motif containing 28)
- RPS6KB2 (ribosomal protein S6 kinase B2)
- LRP10 (LDL receptor related protein 10)
- ATP1B3 (ATPase Na+/K+ transporting subunit beta 3)
- SLC25A1 (solute carrier family 25 member 1)
- ELANE (elastase, neutrophil expressed)
- CSK (C-terminal Src kinase)
- MAD1L1 (mitotic arrest deficient 1 like 1)
- TBL3 (transducin beta like 3)
- UBE2M (ubiquitin conjugating enzyme E2 M)
- UQCRC1 (ubiquinol-cytochrome c reductase core protein 1)
- ANAPC2 (anaphase promoting complex subunit 2)
- DDX41 (DEAD-box helicase 41)
- RAB4B (RAB4B, member RAS oncogene family)
- GNE (glucosamine (UDP-N-acetyl)-2-epimerase/N-acetylmannosamine kinase)
- BANP (BTG3 associated nuclear protein)
- MAGT1 (magnesium transporter 1)
- ACTN4 (actinin alpha 4)
- C1orf216 (chromosome 1 open reading frame 216)
